Organism: Homo sapiens
Source: Enrichr library LINCS L1000 Chem Pert
Set type: genes differentially expressed after treatment with a drug or compound
Resource: https://clue.io/

Up-regulated or higher (127):
CES2, PROM1, WDTC1, ISG15, HEPH, GOLM1, WFDC2, CITED2, PLAAT4, ATP5MC2, TNFSF10, CDK19, BDH2, LGALS3, PTN, TPP1, DYNC1LI2, SYNE2, ALOX5AP, TFF3, NUPR1, IGSF3, DUSP10, SORBS3, DYNLRB1,
CALML4, MXI1, LY75, BTG1, HMGB3, TUBA1A, SLC4A4, FOXO4, MX1, DDX17, TSPO, FCGBP, BPIFA1, GRN, SELENBP1, SPATA20, PDZK1IP1, CRYAB, SCPEP1, PBLD, DMD, CTSA, IFI44L, PROS1, QARS,
RETREG1, RPS4Y1, LGR5, TMC5, ARL6IP5, SESN1, TOB2, ALDH1A1, CCNG2, ARHGEF40, DEFB1, IFITM1, SPINK1, DNAJB2, RAB9A, SOX4, CEACAM5, IKBKE, IDS, PBXIP1, RFX5, ERBB3, GET1, IFI44, QPRT,
KLF4, CHMP1B, GABARAP, SGK1, RGS1, FAM13A, DAB2, PLCB4, LGMN, PPFIBP2, OAS1, RAB40B, PRUNE2, ANK3, YPEL5, MUC13, S100A11, MINDY1, USH1C, NAV2, GRAMD2B, PIK3IP1, MVP, CES1, SUCLG2,
CASP7, QPCT, MAFB, ACBD3, C2CD5, VGLL4, CST3, PHGDH, AOC1, DDX3Y, SLC2A3, IFIT1, TNS1, FOXN3, VIM, TSPAN8, NIPSNAP1, IFI6, SGCB, SH3BGRL, SFRP1, GSN, MAOA, GSDMB, SLC3A1,
ERBB2, SEMA6A

Down-regulated or lower (73):
EIF2S1, GPRC5A, BCAT1, KHDC4, ALDH1A3, SLC39A8, UTP18, GRWD1, ODC1, PUS7, EREG, NPM3, GINS2, POLE2, PNO1, CTPS1, MCM6, TPSAB1, ADM, PAICS, USP13, DUSP5, PRKCH, LTF, NOLC1,
PDLIM1, MCM4, TM4SF1, HDGFL3, FADS1, NELL2, DTL, FLNA, CCN1, CAV1, DKK1, MAL, SRM, TNFRSF12A, CTNNAL1, BYSL, FOSL1, NOC3L, SCEL, EMP3, GLRX3, MCM2, TPSB2, MCM10, DUSP6,
CBFB, CCDC86, XIST, PPAT, CHST15, SLBP, MRTO4, AREG, RFC3, TGFB1, THBS1, PLIN2, CCNA2, UPP1, CXCL9, CDC6, VRK2, SMAD3, GCLC, ACSL1, ABCE1, PHLDA1, KRT19

Set: LJP007 HT29 24H-dasatinib-3.33
